Organism: Mus musculus
Source: Enrichr library HDSigDB Mouse 2021
Set type: gene signatures collected for Huntington's disease research
Resource: https://www.hdinhd.org/

Genes (192):
Vdac2, Atp1a2, Rps18, Prrc2a, Got2, Alb, Suclg1, Flii, Mars1, Cyfip2, Pklr, Pgbd5, Slc25a22, Arhgap21, Ctnna2, Nsf, Pgk2, Shank3, Cct8, Grin2a, Chmp2b, Pgk1, H2ac12, Rpl17, Rps14,
Ap2s1, Ppp3ca, Clip2, Serbp1, Cacng8, Hdac2, Actg1, Map6, Eif5a, Vps13c, Gpm6b, Traf3, Aldob, Cbx5, Syt7, Npm1, Cct4, Camsap3, Rpl27a, Aco2, Arglu1, Gnat2, Add3, Ywhab, Srcin1,
Phldb1, Cit, Camkv, Pabpc1, Brsk1, H2ac15, Utp14a, Syp, Rps3, Hk2, Gfap, Rbm25, Kif3b, Actr1b, Rims1, Wdr7, Tnik, Nav1, Mtch1, Phip, Mta2, Hectd4, Aldoa, Gnb3, Mycbp2,
Smarcc2, Rapgef3, Smarca2, Nipbl, Rps27a, Inpp5e, Cep170b, Tpi1, Idh3b, Raph1, Rpl26, Nacad, Tubal3, Cycs, Ubb, Tuba1c, Atp1a3, Inpp5j, Srgap2, Tuba1b, Hnrnpa1, Kif1b, Eif4a1, Larp4b, Numa1,
Srgap3, Tubb2a, Pabpc5, Tuba4a, Eif5a2, Kcnq4, Kcnq2, Eif4g3, Hsp90ab1, Ubc, Atp1b1, Hsp90aa1, Phf3, Sptbn4, Gtpbp4, Ldhb, Hspd1, Tmpo, Osbp, Mpp2, Nid2, Slc4a4, Uba52, Kifc3, Otud7a,
Htt, Cct2, Opa1, Pfkl, Tlr8, Rpl5, Gnb2, Phgdh, Pabpc1l, Atp4a, Hspa8, Gapdhrt2, Speg, Gnb1, Csl, Syn1, Cenpv, Eef2, Eef1a1, Eml6, Vim, Begain, Actb, Crmp1, Fkbp8,
Ranbp3, Zc2hc1a, Tubb4a, Glul, Sorbs1, Cdc42bpa, Dmtn, Agap2, Ddx39a, Lrrc7, Gnao1, Mdh2, Sod1, Gnas, Eif4g1, Slc25a4, Magi3, Apbb1ip, Adcy9, Tra2a, Kif1c, Gnl1, Sfpq, Gapdhs, Atp6v0a1,
Hnrnpk, Erc2, Kif1a, Tln2, Rapgef4, Wasf1, Rac1, Macf1, Ddx39b, Dpysl2, Slc25a3, Des, Actc1, Macroh2a1, Hk1, Atp6v1b2, Pura

Gene list: Insoluble Proteins Enriched In Hippocampus Of 12 Wk R6/2 Mice Vs WT PMID29166617
Study: PMID:29166617
